Set: VAPB
Organism: Homo sapiens
Source: Harmonizome dataset CM4AI KOLF21J CRISPRi Gene Perturbation Atlas
Set type: gene perturbation
Association: gene-gene perturbation associations by differential expression of gene A following perturbation of gene B
Measurement: gene expression by RNA-seq
VAMP (vesicle-associated membrane protein)-associated protein B and C. The protein encoded by this gene is a type IV membrane protein found in plasma and intracellular vesicle membranes. The encoded protein is found as a homodimer and as a heterodimer with VAPA. This protein also can interact with VAMP1 and VAMP2 and may be involved in vesicle trafficking. [provided by RefSeq, Jul 2008] (NCBI Entrez Gene Database, 9217)

Increased expression (227):
RHOJ, SIGLECL1, FBXL8, ASPDH, SPINK6, CLDN9, CABP4, PRELP, EPS8L3, MAGEA8, FGL2, BNIP1, CFAP74, XPNPEP2, PRB2, KLHL33, PCDHA3, GABRB2, IZUMO1, KLF17, FAM153A, SLC22A10, LOX, GJA3, GFRA3,
PON1, ADH1B, TNFSF13, FAM184A, RBM7, TRPV6, RAPSN, C1orf146, MS4A15, SH3RF2, KCNE1, TUBB8, LRG1, RPAP3, ZDHHC7, SERPINE1, TM4SF20, PDZD9, OSR2, CCDC68, MTTP, KCNJ4, SLC15A5, NEUROG3, IRF8,
LOC107986837, EPOP, CCN3, POLR1H, CCDC9B, H3-5, H2BC1, BORCS6, OTOS, ROPN1B, AANAT, LOC112694756, DNAAF8, SAXO3, STRIT1, IRF2-DT, IFT70A, C17orf113, SPAAR, ODAPH, CFAP97D1, ERFE, MINAR2, SPI1, PLN,
OR2T8, MYH13, IL6, RPL11, CCDC92, CXCL16, CYP3A4, IDO2, ANXA13, CALCA, OLAH, SH3TC2, PRRT4, MLN, SF3B4, SLC2A7, ANO3, RPS8, ABCA8, BLNK, VCX3B, SPDYE17, INSRR, IL31RA, CX3CR1,
CHAD, RPA4, FNDC1, CST1, HSPA1L, SLC52A1, C11orf16, KCNF1, CGB2, FAM209A, ODF1, MBOAT4, BMX, GCM2, DEFB134, SLC7A4, LRRFIP2, CSF3R, OR13A1, CHRFAM7A, GBA3, CRTAM, LRRC32, ENTPD8, DRD2,
PLA2G12B, RETN, PRH2, NT5C1A, LHX5, PSG6, MYADML2, GPR150, C4B, RPL12, MORN5, SCNN1B, VWA3A, TEKT2, THBD, PDZRN4, COL6A2, CDRT15L2, HLA-DQA2, C8B, CTXN2, TG, LY6G6C, OTUB1, TPH1,
HEPN1, NXF2, IL37, XTBD1, DENND6B, OR6B1, SGCA, DSPP, OR9K2, FGF4, NFE2, FXYD2, CTRL, CCDC87, HMX3, CPLX4, CWC15, CYP2W1, ASAH2, KIF2B, CRYGA, SYTL4, SLX1B, DMRTC1, CAPS,
FOXP3, KIF18A, CD80, SNAI2, ACTRT3, C2orf72, IL1RAP, ZNF563, ATAD2, SLC5A12, HMGA1, UQCR11, RPLP1, GTF3C5, ZNF157, GPR171, KIF1B, RAN, DMKN, NR1H2, TRIM61, PSMC2, SPIRE1, FKBP9, JMJD6,
ZIC1, CFAP210, FIBCD1, ARSG, EPHX1, PCF11, MINDY2, NELL2, CLIP2, FIGN, XKR8, GJB7, ABTB2, SKA3, INF2, U2AF2, CRYL1, YES1, KIAA0930, CEP43, COMMD4, GALNS, LRRC49, PGD, TOP1,
TATDN3, KCNK5

Decreased expression (102):
CCL2, GABRQ, VAPB, AARS1, ZNF639, SLC25A13, ZFP28, LOXL3, PDE8B, NUCLEOLIN, COL7A1, CRTC3, RBM18, OLFML2A, NPB, RELL2, ADCK5, RAI2, ATP6V0A1, ZFYVE16, PP2D1, PWWP3B, H1-3, NFKB1, CRISPLD1,
OBI1, ETFBKMT, BHMT, NR1D1, MAPK6, MARCHF1, PCCB, LONRF2, MAFA, SLC9D1, MED22, AGA-DT, PDE1A, TAS2R30, PGBDF, HYAL3, PNMA8C, IMPG1, ARHGEF38, SLC2A9, EIF4H, PCDHB14, SLC35D3, USH1G, S100B,
CD300A, MEI1, SLC30A8, C17orf78, C16orf54, SLC28A1, RASGRF1, TRAM1L1, ROM1, CCAR2, SLC17A6, CBX4, AMIGO1, ZCCHC12, OXT, ZNF750, PLCD4, ASPG, TMEM45B, MYO1D, UBE2QL1, ZNF260, NRXN2, SAT1, MATCAP1,
TBC1D14, ASNS, POLE4, H4C16, LCLAT1, PTAR1, RAB24, NOXA1, IFT38, FKBP11, CALCR, ASAP1, TARBP1, ASH1L, ZNF134, DYM, CD36, SLC46A1, ADAM11, ZNF423, GSKIP, FIRRM, H2BC4, USP47, AOC3,
EMILIN3, EGFL8
